# JUND

Organism: Homo sapiens
Source: ChEA3 benchmark signatures
Content: genes that change after knockdown of a transcription factor in a lymphoblastoid line

Genes (600):
A4GALT, ABI3, ABLIM1, ACER3, ACP5, ACSL1, ACSS2, ACTN1, ACTR1B, ACTR2, ACVR1, ACY3, ADAM17, ADGRE1, AEN, AFG2B, AGGF1, AGO1, ALCAM, ALDH2, ALS2, AMDHD2, ANGEL1, ANGEL2, ANGPTL6,
ANKRA2, ANKRD46, AP1B1, AP1S2, AP3M2, APOBEC3H, ARF4, ARHGAP23, ARHGEF6, ARL2BP, ARMCX3, ASTN2, ATP1A1, ATP2B4, ATP5MC1, ATP6V0E2, ATP6V1E2, ATP8B4, B3GALNT1, BCAS4, BCL11A, BHLHE41, BIRC6, BMAL2, BMF,
BRK1, C16orf96, C19orf44, C21orf91, C2CD2, C5orf15, C5orf24, CA12, CA4, CACNB2, CACNB4, CALD1, CAMK2G, CAPRIN1, CARD6, CARS1, CBR4, CBS, CBX4, CCDC47, CCND3, CCR1, CCR10, CCR6, CCT2,
CD163L1, CD300A, CD38, CD48, CD69, CD79B, CD86, CDK5RAP1, CDK5RAP2, CEBPB, CEBPG, CEL, CELF2, CERK, CETN2, CFAP36, CHAMP1, CHLSN, CHTOP, CLEC2D, CLECL1, CLIP3, CLK1, CLN3, CMBL,
CMIP, CNNM3, CNPY4, CNST, COA3, COG7, COPB1, COPS8, CORO1C, COX6C, CPAP, CREBZF, CRELD2, CRKL, CRTC3, CRY1, CRYBG1, CSNK1E, CSTB, CTH, CXCL10, CXCL8, CXCL9, CXCR5, CYBRD1,
CYFIP2, CZIB, DBNDD1, DCTN1, DDIT4L, DDX52, DEPP1, DGKG, DHODH, DHX15, DLGAP4, DMWD, DNAJB9, DOCK10, DOCK11, DOCK2, DPY19L1, DRAM1, DRAP1, DUSP1, ECHDC3, EDNRB, EDRF1, EFNA1, EGR1,
EIF2AK3, EIF2B5, EIF4E3, ELP5, EML3, ENO3, ENPP2, ENPP5, EPOP, ETS1, EXOC4, EXOC7, FAAH2, FAAP100, FADD, FADS1, FAHD2B, FAM120A, FAM120C, FAM133B, FAM135A, FAM13B, FAM161A, FAM167A, FAM81A,
FAM8A1, FASTKD3, FBXO28, FBXO7, FCER2, FCMR, FCRL4, FCRLA, FDX2, FGFR4, FKBP15, FLI1, FLVCR2, FOS, FOXRED2, FUT8, G6PD, GALNT18, GAP43, GAPT, GATAD2B, GDE1, GMCL1, GMPPA, GNA13,
GOLGA8B, GOSR1, GPER1, GPR15LG, GPR34, GPR84, GPSM2, GRK5, GSTP1, GSTZ1, GTF2H3, GUCY1A1, GUSB, HADHB, HAPLN3, HAVCR2, HDAC1, HELLS, HERPUD1, HES4, HEY2, HIGD2A, HJURP, HMHB1, HNRNPA1P10,
HNRNPUL2, HSBP1L1, IL13RA1, IL17RB, IL18R1, IL4I1, ILDR1, IMPDH2, INF2, INHBE, INKA1, IQCK, IRAG2, ISL2, ITGB5, ITGB8, ITM2A, ITPKB, ITPR2, JMJD8, JUND, KARS1, KAT6B, KAT8, KCTD21,
KHDC4, KHNYN, KIF2C, KLF2, KLHDC9, KLHL13, KMT2C, KPNA5, KRT18, LACTB2, LAMP2, LAP3, LGMN, LIPG, LIPH, LMCD1, LOC100130298, LPAR5, LRPAP1, LRRC41, LRRK1, LTA, LTB, LUC7L3, LUZP1,
LY6G5C, LYPD6B, LYRM7, LYSET, MAP2K1, MAP3K8, MARCKSL1, MARF1, MAU2, MED13L, MED16, MEF2C, MEIS2, MELK, MESP1, METTL23, METTL4, MIDN, MIR17HG, MIR22HG, MIR599, MKNK2, MLST8, MOAP1, MORC2-AS1,
MORF4L2, MPC1, MPC2, MRE11, MRPL11, MRPL32, MRPL52, MRPS18A, MRPS21, MRPS6, MS4A7, MT1F, MTHFD2, MUC1, MXD1, MYC, MYH9, MYO1B, MYOM2, N4BP2, NAA38, NCAPD2, NCEH1, NCF2, NCF4,
NCKAP5L, NDRG4, NDUFB2, NDUFS3, NEFL, NEURL3, NEUROG2, NFE2L3, NHLRC3, NICOL1, NME3, NOC3L, NPC2, NR4A3, NRP1, NUP42, NUP62, OAS2, OTULIN, P4HA2, PAFAH1B1, PANK4, PARD6A, PARP14, PARP2,
PARS2, PATL1, PCTP, PCYOX1L, PDCD4, PDE9A, PDGFD, PDLIM5, PDPR, PEDS1, PEX6, PFN4, PHF12, PHTF1, PIGC, PIK3R6, PIP4K2A, PITPNB, PITPNM1, PIWIL4, PLAUR, PLIN2, PLTP, PMAIP1, PNKD,
PNN, POFUT2, POGLUT1, POLA2, POLR2G, PPP3CA, PPP3CC, PRAF2, PRAG1, PREX1, PRICKLE1, PRKCD, PRKCQ, PRKD3, PRNP, PSIP1, PSMD3, PSMD9, PSPC1, PTPRCAP, PTTG3P, PUS7, PYGO2, RAB13, RAB27A,
RAB8A, RAD1, RADX, RAF1, RALY, RBBP9, RBM27, RBM43, REEP5, RELB, RERE, RGL1, RGS16, RGS2, RHOT2, RHOU, RNF123, RNF144A, RNF38, RPGR, RPL14, RTL9, S100A11, S100A4, S100A9,
SACM1L, SAE1, SCYL2, SDC1, SEC14L1, SEC61A2, SERINC1, SF1, SH3GL1, SIGLEC10, SIMC1, SIPA1, SLC12A2, SLC12A6, SLC24A1, SLC25A3, SLC25A37, SLC25A42, SLC26A6, SLC27A3, SLC2A5, SLC31A2, SLC35A4, SLC39A10, SLC39A14,
SLC3A2, SLC43A2, SLC44A2, SLC4A7, SLC6A4, SLC7A7, SLCO4C1, SLFN11, SMARCC1, SMARCC2, SMDT1, SNAP29, SNHG1, SNORA14B, SNORD13, SNORD46, SNORD89, SNRNP27, SNTB1, SNX5, SOCS2, SPAG7, SPATS2, SPATS2L, SPINT2,
SPP1, SPRY2, SQLE, SRP54, SSH2, ST8SIA5, STAT6, STEAP2, STING1, STK40, STRBP, SUPT4H1, SURF2, SUSD1, SVBP, SYNE3, SYNJ2, SYTL3, TAF6L, TAGLN3, TASL, TASOR, TBC1D10B, TBC1D22A, TBX19,
TC2N, TCEAL5, TCF12, TCHP, TCN2, TDG, TEFM, TERF2IP, TEX10, TGM2, TGM5, THOP1, TIMM8B, TIPE2, TLN1, TLR10, TLR6, TM2D1, TMED5, TMEM14A, TMEM150A, TMEM177, TMEM33, TMEM45A, TMEM70,
TNFRSF10B, TNFRSF11B, TNFRSF21, TOMM40L, TOMM5, TOP2B, TOX2, TP53INP1, TPP1, TRADD, TRAPPC1, TRIM31, TRIM32, TRIM69, TRIP11, TSC22D2, TSHZ1, TSLIG3A, TSLIG3C, TTC5, TTC9, TTLL5, TUBG1, TXNRD1, UBALD2,
UBE2D4, UBE2Q1, UBE3A, UBE4B, UBTD1, UGCG, URB1, USP3, UXT, VARS2, VCAM1, VPREB3, VPS29, WAS, WASH7P, WDR26, WIPF1, WTAP, WWP1, YAE1, YY1, ZCCHC9, ZDHHC14, ZEB2, ZFC3H1,
ZFX, ZMAT2, ZMIZ1, ZMYM1, ZMYND11, ZNF146, ZNF174, ZNF197, ZNF250, ZNF264, ZNF280B, ZNF324, ZNF358, ZNF558, ZNF649, ZNF691, ZNF700, ZNF76, ZNF77, ZNF784, ZNF841, ZRANB2, ZW10, ZWINT, ZXDB
